Organism: Homo sapiens
Source: Harmonizome dataset Tahoe Therapeutics Tahoe 100M Perturbation Atlas
Set type: drug perturbation
Association: gene-drug perturbation associations by differential expression of gene following drug perturbation
Measurement: gene expression by RNA-seq

Increased expression (100):
- HSP90B1 (heat shock protein 90 beta family member 1)
- HSPA5 (heat shock protein family A (Hsp70) member 5)
- FN1 (fibronectin 1)
- PABPC1 (poly(A) binding protein cytoplasmic 1)
- FNDC3B (fibronectin type III domain containing 3B)
- TSC22D2 (TSC22 domain family member 2)
- MYH9 (myosin heavy chain 9)
- NPM1 (nucleophosmin 1)
- EEF2 (eukaryotic translation elongation factor 2)
- FAM13A (family with sequence similarity 13 member A)
- PTK2 (protein tyrosine kinase 2)
- HSP90AB1 (heat shock protein 90 alpha family class B member 1)
- CANX (calnexin)
- ELL2 (elongation factor for RNA polymerase II 2)
- NAMPT (nicotinamide phosphoribosyltransferase)
- BHLHE40 (basic helix-loop-helix family member e40)
- NDRG1 (N-myc downstream regulated 1)
- RNF145 (ring finger protein 145)
- KDM3A (lysine demethylase 3A)
- PLEC (plectin)
- GOLGA4 (golgin A4)
- MATR3 (matrin 3)
- KMT2E (lysine methyltransferase 2E (inactive))
- EEF1A1 (eukaryotic translation elongation factor 1 alpha 1)
- DYRK1A (dual specificity tyrosine phosphorylation regulated kinase 1A)
- ZNF292 (zinc finger protein 292)
- HNRNPU (heterogeneous nuclear ribonucleoprotein U)
- HNRNPA1 (heterogeneous nuclear ribonucleoprotein A1)
- FXR1 (FMR1 autosomal homolog 1)
- RLF (RLF zinc finger)
- MARCHF6 (membrane associated ring-CH-type finger 6)
- KDM6A (lysine demethylase 6A)
- WDFY3 (WD repeat and FYVE domain containing 3)
- GBE1 (1,4-alpha-glucan branching enzyme 1)
- IGFBP3 (insulin like growth factor binding protein 3)
- HSPA8 (heat shock protein family A (Hsp70) member 8)
- SPAG9 (sperm associated antigen 9)
- RBPJ (recombination signal binding protein for immunoglobulin kappa J region)
- CDC73 (cell division cycle 73)
- MAP4K5 (mitogen-activated protein kinase kinase kinase kinase 5)
- GFPT1 (glutamine--fructose-6-phosphate transaminase 1)
- CCNL1 (cyclin L1)
- PAPOLA (poly(A) polymerase alpha)
- FHIP1A (FHF complex subunit HOOK interacting protein 1A)
- VEGFA (vascular endothelial growth factor A)
- ZFAND3 (zinc finger AN1-type containing 3)
- RYBP (RING1 and YY1 binding protein)
- SPTBN1 (spectrin beta, non-erythrocytic 1)
- HELZ (helicase with zinc finger)
- COPA (coat protein complex I subunit alpha)
- TBL1XR1 (TBL1X/Y related 1)
- RBM39 (RNA binding motif protein 39)
- GARS1 (glycyl-tRNA synthetase 1)
- HSPA9 (heat shock protein family A (Hsp70) member 9)
- MEF2A (myocyte enhancer factor 2A)
- ABTB2 (ankyrin repeat and BTB domain containing 2)
- USP3 (ubiquitin specific peptidase 3)
- TFG (trafficking from ER to golgi regulator)
- UBR5 (ubiquitin protein ligase E3 component n-recognin 5)
- ERO1A (endoplasmic reticulum oxidoreductase 1 alpha)
- PPP2R2A (protein phosphatase 2 regulatory subunit Balpha)
- GRB10 (growth factor receptor bound protein 10)
- DHX15 (DEAH-box helicase 15)
- EPS8 (EGFR pathway substrate 8, signaling adaptor)
- EZR (ezrin)
- LRRFIP2 (LRR binding FLII interacting protein 2)
- DHX9 (DExH-box helicase 9)
- PPP1R15A (protein phosphatase 1 regulatory subunit 15A)
- RHEB (Ras homolog, mTORC1 binding)
- CTNNA1 (catenin alpha 1)
- ADAM9 (ADAM metallopeptidase domain 9)
- RAD21 (RAD21 cohesin complex component)
- RSRC2 (arginine and serine rich coiled-coil 2)
- EIF3A (eukaryotic translation initiation factor 3 subunit A)
- PUM2 (pumilio RNA binding family member 2)
- NCKAP1 (NCK associated protein 1)
- SREK1 (splicing regulatory glutamic acid and lysine rich protein 1)
- PUM1 (pumilio RNA binding family member 1)
- SMG7 (SMG7 nonsense mediated mRNA decay factor)
- APLP2 (amyloid beta precursor like protein 2)
- HMGB2 (high mobility group box 2)
- BRD2 (bromodomain containing 2)
- HNRNPDL (heterogeneous nuclear ribonucleoprotein D like)
- RBM33 (RNA binding motif protein 33)
- IQGAP1 (IQ motif containing GTPase activating protein 1)
- WAC (WW domain containing adaptor with coiled-coil)
- ZNF148 (zinc finger protein 148)
- TXNRD1 (thioredoxin reductase 1)
- RAD23B (RAD23 nucleotide excision repair protein B)
- MAP4K4 (mitogen-activated protein kinase kinase kinase kinase 4)
- ANXA5 (annexin A5)
- CLIP4 (CAP-Gly domain containing linker protein family member 4)
- CALR (calreticulin)
- TPM3 (tropomyosin 3)
- ASPH (aspartate beta-hydroxylase)
- ANKRD11 (ankyrin repeat domain 11)
- GPBP1 (GC-rich promoter binding protein 1)
- SUPT5H (SPT5 homolog, DSIF elongation factor subunit)
- G2E3 (G2/M-phase specific E3 ubiquitin protein ligase)
- UBA6 (ubiquitin like modifier activating enzyme 6)

Decreased expression (100):
GAPDH, FTL, ITGA2, TMSB10, ACTG1, IFI6, IFI27, TPT1, MT2A, PARP14, PTMA, ISG15, TM4SF1, FBXO32, WSB1, S100A10, ZFP36L1, HSP90AA1, LAMB3, LPP, SOX4, IFITM1, S100A6, KRT7, CSTB,
IFITM3, HLA-B, EXT1, IFI16, LDHA, HLA-A, LY6E, RPL23, G0S2, RPS13, RPL34, RPS23, RPLP2, CCND1, HMGA1, RPS3, S100A9, RPS8, RPS19, LMO7, ZBTB20, RPL35A, HSPB1, SAMD4A, CALM1,
MDK, MAP3K13, ENO1, RPL32, UQCRB, RRBP1, COXFA4L3, RPL37A, RPL9, KRT19, RPS21, RPS29, INPP4B, RPS14, FTH1, CAB39, S100A11, RPLP1, RIGI, STAT1, ARHGAP5, MYL12A, CD63, RPS24, RPL30,
PDLIM5, AREG, RPL28, SQSTM1, SERPINB1, DDX60, LAMC2, RPL36, RPL37, RPL12, F3, EGFR, B2M, TPI1, RALGPS2, ENO2, ERBIN, IFIT3, IFIH1, PGK1, IFI44L, EFNA5, NUCKS1, UBC, LGALS1

Gene set: Sodium Salicylate_NCI-H2347
Sodium Salicylate perturbation in NCI-H2347 cell line (Tahoe Therapeutics)
